Organism: Homo sapiens
Source: Enrichr library Old CMAP
Set type: genes differentially expressed after treatment with a drug or compound
Resource: http://www.broadinstitute.org/cmap/

Up-regulated or higher (100):
- ADAM8 (ADAM metallopeptidase domain 8)
- ADM (adrenomedullin)
- APOD (apolipoprotein D)
- ARAP1 (ArfGAP with RhoGAP domain, ankyrin repeat and PH domain 1)
- ARID4B (AT-rich interaction domain 4B)
- ARTN (artemin)
- ASH1L (ASH1 like histone lysine methyltransferase)
- ATXN3 (ataxin 3)
- BCL2L10 (BCL2 like 10)
- BIN1 (bridging integrator 1)
- CABP2 (calcium binding protein 2)
- CALD1 (caldesmon 1)
- CCDC121 (coiled-coil domain containing 121)
- CEACAM5 (CEA cell adhesion molecule 5)
- CFHR2 (complement factor H related 2)
- CFLAR (CASP8 and FADD like apoptosis regulator)
- COLGALT2 (collagen beta(1-O)galactosyltransferase 2)
- CRTC1 (CREB regulated transcription coactivator 1)
- CRYM (crystallin mu)
- CYP4B1 (cytochrome P450 family 4 subfamily B member 1)
- DDX28 (DEAD-box helicase 28)
- DRC3 (dynein regulatory complex subunit 3)
- EMC1 (ER membrane protein complex subunit 1)
- EMP1 (epithelial membrane protein 1)
- ERMAP (erythroblast membrane associated protein (Scianna blood group))
- ESRRG (estrogen related receptor gamma)
- EXPH5 (exophilin 5)
- FH (fumarate hydratase)
- FRS2 (fibroblast growth factor receptor substrate 2)
- FSCN1 (fascin actin-bundling protein 1)
- FSCN3 (fascin actin-bundling protein 3)
- GGT1 (gamma-glutamyltransferase 1)
- GP1BA (glycoprotein Ib platelet subunit alpha)
- GTF2A1 (general transcription factor IIA subunit 1)
- HBEGF (heparin binding EGF like growth factor)
- HDAC11 (histone deacetylase 11)
- HLA-DOA (major histocompatibility complex, class II, DO alpha)
- HS6ST1 (heparan sulfate 6-O-sulfotransferase 1)
- HSD17B14 (hydroxysteroid 17-beta dehydrogenase 14)
- HTR3B (5-hydroxytryptamine receptor 3B)
- INO80B (INO80 complex subunit B)
- INPP5B (inositol polyphosphate-5-phosphatase B)
- ITM2C (integral membrane protein 2C)
- KHK (ketohexokinase)
- KIF25 (kinesin family member 25)
- KLF6 (KLF transcription factor 6)
- LAIR1 (leukocyte associated immunoglobulin like receptor 1)
- LAMA4 (laminin subunit alpha 4)
- LHX2 (LIM homeobox 2)
- LOC100287008
- LOC100293440
- LRRC15 (leucine rich repeat containing 15)
- LTBP4 (latent transforming growth factor beta binding protein 4)
- MACF1 (microtubule actin crosslinking factor 1)
- MAF (MAF bZIP transcription factor)
- MAGEC1 (MAGE family member C1)
- MEGF6 (multiple EGF like domains 6)
- MINK1 (misshapen like kinase 1)
- MTRF1L (mitochondrial translation release factor 1 like)
- MXD4 (MAX dimerization protein 4)
- MZF1 (myeloid zinc finger 1)
- NAV2 (neuron navigator 2)
- NR0B1 (nuclear receptor subfamily 0 group B member 1)
- OR2F2 (olfactory receptor family 2 subfamily F member 2)
- OR5I1 (olfactory receptor family 5 subfamily I member 1)
- OSMR (oncostatin M receptor)
- PDPN (podoplanin)
- PEX3 (peroxisomal biogenesis factor 3)
- PKNOX2 (PBX/knotted 1 homeobox 2)
- PLEKHM1 (pleckstrin homology and RUN domain containing M1)
- PMCHL1 (pro-melanin concentrating hormone like 1 (pseudogene))
- PSD3 (pleckstrin and Sec7 domain containing 3)
- PXDC1 (PX domain containing 1)
- RBM3 (RNA binding motif protein 3)
- RNF5 (ring finger protein 5)
- RO60 (Ro60, Y RNA binding protein)
- RORC (RAR related orphan receptor C)
- S100A2 (S100 calcium binding protein A2)
- SERPINA5 (serpin family A member 5)
- SEZ6L (seizure related 6 homolog like)
- SIPA1 (signal-induced proliferation-associated 1)
- SIX1 (SIX homeobox 1)
- SLC12A8 (solute carrier family 12 member 8)
- SLC34A2 (solute carrier family 34 member 2)
- SLC52A1 (solute carrier family 52 member 1)
- SLC9A8 (solute carrier family 9 member A8)
- SMG6 (SMG6 nonsense mediated mRNA decay factor)
- SOS1 (SOS Ras/Rac guanine nucleotide exchange factor 1)
- ST3GAL4 (ST3 beta-galactoside alpha-2,3-sialyltransferase 4)
- TAF1 (TATA-box binding protein associated factor 1)
- THNSL2 (threonine synthase like 2)
- TRIL (TLR4 interactor with leucine rich repeats)
- VAMP5 (vesicle associated membrane protein 5)
- WDR76 (WD repeat domain 76)
- WDTC1 (WD and tetratricopeptide repeats 1)
- ZBTB22 (zinc finger and BTB domain containing 22)
- ZBTB44 (zinc finger and BTB domain containing 44)
- ZFTRAF1 (zinc finger TRAF-type and ring finger containing 1)
- ZMIZ2 (zinc finger MIZ-type containing 2)
- ZYX (zyxin)

Down-regulated or lower (100):
- ABHD14A (abhydrolase domain containing 14A)
- ADAP2 (ArfGAP with dual PH domains 2)
- AGO3 (argonaute RISC catalytic component 3)
- ANKRD13C-DT (ANKRD13C divergent transcript)
- ATAD5 (ATPase family AAA domain containing 5)
- B3GNT4 (UDP-GlcNAc:betaGal beta-1,3-N-acetylglucosaminyltransferase 4)
- BAHD1 (bromo adjacent homology domain containing 1)
- C1QTNF3 (C1q and TNF related 3)
- CAPN1 (calpain 1)
- CCDC186 (coiled-coil domain containing 186)
- CCNL2 (cyclin L2)
- CCT6B (chaperonin containing TCP1 subunit 6B)
- CDK9 (cyclin dependent kinase 9)
- CLEC4E (C-type lectin domain family 4 member E)
- CYP1A1 (cytochrome P450 family 1 subfamily A member 1)
- CYP2R1 (cytochrome P450 family 2 subfamily R member 1)
- DARS2 (aspartyl-tRNA synthetase 2, mitochondrial)
- DCP1A (decapping mRNA 1A)
- DESI1 (desumoylating isopeptidase 1)
- DHRS11 (dehydrogenase/reductase 11)
- DSCAM (DS cell adhesion molecule)
- DUSP2 (dual specificity phosphatase 2)
- ENO2 (enolase 2)
- ERCC5 (ERCC excision repair 5, endonuclease)
- F2R (coagulation factor II thrombin receptor)
- FADS3 (fatty acid desaturase 3)
- FAM169A (family with sequence similarity 169 member A)
- FAM204A (family with sequence similarity 204 member A)
- FMO4 (flavin containing dimethylaniline monoxygenase 4)
- GUCY1B2 (guanylate cyclase 1 soluble subunit beta 2 (pseudogene))
- H2BC10 (H2B clustered histone 10)
- H3C8 (H3 clustered histone 8)
- HIRIP3 (HIRA interacting protein 3)
- HMOX1 (heme oxygenase 1)
- HOXC10 (homeobox C10)
- IDI2-AS1 (IDI2 antisense RNA 1)
- JMJD4 (jumonji domain containing 4)
- KLF7 (KLF transcription factor 7)
- KLHL26 (kelch like family member 26)
- KYAT1 (kynurenine aminotransferase 1)
- LAMA3 (laminin subunit alpha 3)
- LINC00339 (long independently transcribed non-coding RNA 339)
- LMNB1 (lamin B1)
- LRP2 (LDL receptor related protein 2)
- MAMLD1 (mastermind like domain containing 1)
- MAST3 (microtubule associated serine/threonine kinase 3)
- MED24 (mediator complex subunit 24)
- MEIS1 (Meis homeobox 1)
- MOSPD3 (motile sperm domain containing 3)
- MPI (mannose phosphate isomerase)
- MTERF4 (mitochondrial transcription termination factor 4)
- MUC3A (mucin 3A, cell surface associated)
- NDUFAF7 (NADH:ubiquinone oxidoreductase complex assembly factor 7)
- NES (nestin)
- NPIPB15 (nuclear pore complex interacting protein family member B15)
- ONECUT2 (one cut homeobox 2)
- PCYT2 (phosphate cytidylyltransferase 2, ethanolamine)
- PIGL (phosphatidylinositol glycan anchor biosynthesis class L)
- PIP5K1C (phosphatidylinositol-4-phosphate 5-kinase type 1 gamma)
- PITX2 (paired like homeodomain 2)
- PLEKHA6 (pleckstrin homology domain containing A6)
- PODXL2 (podocalyxin like 2)
- POLL (DNA polymerase lambda)
- POLR2J2 (RNA polymerase II subunit J2)
- PPP1R3C (protein phosphatase 1 regulatory subunit 3C)
- PRODH (proline dehydrogenase 1)
- PRSS22 (serine protease 22)
- PRSS8 (serine protease 8)
- RAB8B (RAB8B, member RAS oncogene family)
- RBL1 (RB transcriptional corepressor like 1)
- RFNG (RFNG O-fucosylpeptide 3-beta-N-acetylglucosaminyltransferase)
- RFTN1 (raftlin, lipid raft linker 1)
- RNF126P1 (ring finger protein 126 pseudogene 1)
- SHARPIN (SHANK associated RH domain interactor)
- SLC25A23 (solute carrier family 25 member 23)
- SLC25A40 (solute carrier family 25 member 40)
- SLC38A12 (solute carrier family 38 member 12)
- SLC41A3 (solute carrier family 41 member 3)
- SLC68A1 (solute carrier family 68 member 1)
- SMG9 (SMG9 nonsense mediated mRNA decay factor)
- SMYD3 (SET and MYND domain containing 3)
- SOWAHC (sosondowah ankyrin repeat domain family member C)
- SPINK5 (serine peptidase inhibitor Kazal type 5)
- SREK1IP1 (SREK1 interacting protein 1)
- STYXL1 (serine/threonine/tyrosine interacting like 1)
- SULT1E1 (sulfotransferase family 1E member 1)
- TGFB1I1 (transforming growth factor beta 1 induced transcript 1)
- TKFC (triokinase and FMN cyclase)
- TMEM53 (transmembrane protein 53)
- UROS (uroporphyrinogen III synthase)
- USP20 (ubiquitin specific peptidase 20)
- VCPIP1 (valosin containing protein interacting protein 1)
- VPS39 (VPS39 subunit of HOPS complex)
- YJU2B (YJU2 splicing factor homolog B)
- ZBTB25 (zinc finger and BTB domain containing 25)
- ZNF276 (zinc finger protein 276)
- ZNF34 (zinc finger protein 34)
- ZNF442 (zinc finger protein 442)
- ZNF557 (zinc finger protein 557)
- ZNF639 (zinc finger protein 639)

Gene set: ornidazole-5483
